Gene list: sulmazole-4009
Species: Homo sapiens
Database: Harmonizome dataset CMAP Signatures of Differentially Expressed Genes for Small Molecules
Set type: small molecule perturbation
Association: gene-small molecule associations by differential expression of gene following small molecule perturbation
Measurement: gene expression by microarray

Increased expression (100):
SLC30A3, SPON1, BAIAP3, TNK2, KCNH6, OSBPL10, LCOR, CALHM2, FILIP1L, SLC4A4, AMH, ST8SIA3, ACTA2, ID4, LPCAT4, COBL, DLGAP2, BTRC, ABCC3, TUT4, SUSD5, SGSM3, HOXD13, TLX3, XYLB,
TTC9, TFCP2L1, FGFR1, PNMA8A, CDC42, LAT2, RNGTT, CEACAM6, PKP4, DPF3, MYBPC3, BLTP1, NGLY1, TLE1, SAGE1, LRRN3, ARVCF, TTC12, PAK5, CLDN1, GDF10, SIRPB1, AMACR, DZIP1, PLCL2,
PRKCA, USP2, TBX6, OGA, APOE, SRPX2, CFDP1, CDKN1C, FLJ11292, KCNAB1, POFUT1, TADA2A, CHI3L1, ITFG2, LINC00597, COMT, GIPR, AKAP5, MAK, SLCO1B1, NSD3, MTRF1L, IMPG1, TPTE, ABCC9,
GAL3ST4, CCZ1B, CLCN6, GOLGA2P5, LOC284244, A1CF, MATN1, TRD, CST8, PPP2R2B, PADI2, RASSF4, HEMK1, CSPG4, FAM162A, KIF1A, IFT70A, KLHL23, PRDM9, CAMTA1, NPFFR1, SLC16A7, HTR7P1, ADGRE3, LDHC

Decreased expression (97):
TXK ITPKC ZBTB6 ERO1B KMT5A CATSPERZ MBTPS2 SSTR4 WDR18 TRIM21 PLCD1 ELOVL4 STARD3 GRM4 RPH3AL NT5M SSBP3 NIPAL2 PIK3R2 LIFR MRNIP SND1-IT1 ZNF268 FBXL15 NME5
HROB TSPAN1 NT5DC3 TNFSF9 PLEKHF1 PDE8B HHAT MMP3 SLC39A7 CNNM1 GJA9 STAC YPEL1 PRPH DNAH7 RAB35 PIP LMO2 IFI44L GTF2A1 TLN1 NAG18 PORCN ERMAP PLXNB3
HSPB6 CDC42EP1 RUSC2 TMEM132A GNAZ ARMCX4 BST1 SLC9A5 BGLAP GNA14 ZNF747 SLAMF7 HOXA1 CHST2 MMP9 TCTN1 CDON DMBT1 RPGRIP1L KHDRBS2 GNB1L PLD3 KRT8P12 CHPF ARC
HOMER2 PLAG1 CCT6B KRT6A ZNF492 PARD6A KDM8 SIRAL2 S100A4 NDP SCUBE3 NECAP2 PTGS2 SLC6A9 GATB FBXO2 NPM3 CLUHP3 EMP3 STX5 NUDT6 GCHFR
